L-690488
Homo sapiens, Enrichr library LINCS L1000 Chem Pert Consensus Sigs

Set type: genes differentially expressed after treatment with a drug or compound
Resource: https://maayanlab.cloud/sigcom-lincs/#/Download

Up-regulated or higher (248):
ABAT, ABLIM1, ACSF2, ACSL1, ADM, ALDH3A2, ALDOC, ALOX5AP, ANOS1, ARFGAP3, ARHGEF3, ASNS, ASS1, BANK1, BCL11A, BLCAP, BLNK, BNIP3, BNIP3L, BSG, C3, CA12, CA2, CA9, CALML4,
CAMK2N1, CANX, CAST, CAVIN2, CCND2, CD164, CD46, CD53, CD55, CDK2AP2, CERS6, CHST2, CLCA4, CLDND1, COG5, COL4A5, CORO1A, COXFA4L2, CPD, CREG1, CRIP1, CRLF1, CRYBG1, CSTA, CTSB,
CXADR, CYB5A, DAD1, DDIT4, DEPP1, DEPTOR, DERL1, DHFR, DHRS1, DLG1, DNAJA3, DNAJB9, DPYD, DST, DTX4, DUSP10, EDEM1, EFEMP1, EFNA1, EFNA5, EIF2AK3, ELANE, ELL2, ELP1, ENO2,
ENPP2, ENPP4, ETHE1, EXT1, F13A1, F3, FBN2, FCGBP, FHL1, FKBP11, FKBP5, GALNT3, GBE1, GJA1, GLRX, GLUL, GNAS, GOLGA8A, GPATCH8, GPC4, GPR37, GRAMD2B, GSDMB, GTF2A2, GYS1,
HACD2, HERC1, HERPUD1, HILPDA, HK2, HSP90B1, HSPA5, HSPA8, IFITM1, IFITM3, IFNGR1, IMPA2, INSIG2, IRS2, KBTBD11, KDM3A, KLF9, LCP1, LITAF, LMBRD1, LOX, LRRC1, MANF, MAOA, MAP2K1,
MDFIC, MGST3, MKNK2, MMP12, MNDA, MPO, MS4A3, MTMR4, MXI1, MZB1, NAMPT, NDRG1, NEDD9, NFKBIA, NNT, NPTX2, NRGN, NT5DC2, NUPR1, NXN, OAZ1, OGT, OPN3, OSER1, P3H2,
P4HA1, P4HB, PAM, PCLAF, PDIA4, PER1, PERP, PFKM, PGAM1, PGK1, PGM1, PI3, PIEZO2, PIP5K1B, PLEKHJ1, PLOD1, PLOD2, PNMA2, PPL, PPP1R3C, PRDX2, PRSS8, PTCH1, PTK2, PTP4A1,
RAB11FIP1, RAB25, RANBP9, RARRES1, RGCC, RHOA, RIOK3, RNASE2, RNF130, ROGDI, RTN2, S100A14, S100A8, S100A9, SAP30, SCEL, SCNN1A, SCP2, SELENOT, SEMA3B, SERP1, SESN1, SGK1, SH3GL3, SH3YL1,
SIAH2, SIK1, SLC16A1, SLC1A1, SLC2A3, SLC33A1, SLC38A2, SLC39A14, SLC4A4, SLC6A8, SLC7A1, SLPI, SOD2, SPTSSA, SRGN, SRSF5, SSR1, STOM, SYBU, TFRC, TGFBR2, TGM2, TMC5, TMED10, TMEM243,
TMEM45A, TMSB15A, TNFSF10, TNNC1, TPD52L1, TRAM1, TRIM22, TRIM29, TSC22D3, TSPAN6, TTN, TXNIP, UBAC1, UBE2A, UBE3C, VEGFA, VLDLR, WDR7, XPOT, YBX3, ZDHHC11, ZDHHC6, ZFP36L2

Down-regulated or lower (248):
IGF1, MARCKS, NRIP3, SMTN, CBR3, GTSE1, MARCKSL1, ODC1, ZC3H4, STX1A, NPTXR, UCP2, AKAP8L, APOBEC3B, ARL4A, KIF18A, CDKN2C, RRP8, NR2F1, DDX10, AKR1C1, DNAJB1, PMEPA1, ELK3, NPL,
TMEM158, VCAM1, MSMB, IFI27, VPS35, COMP, CXCL12, MAGEA12, ENPP1, EDNRA, GNG11, G0S2, DUSP4, PSMD11, CAVIN3, PBK, TNFAIP6, MGLL, NTRK2, PIP, RET, ESR1, DNMBP, SFRP4, AURKA,
SMURF2, SNRPD3, GPNMB, HSPA6, FRZB, AMDHD2, HSPA1A, LRRC17, TOMM34, MAGEA6, DCLK1, SORD, IGF2BP3, DNAJC2, SLC7A11, COL10A1, ISG15, TLR4, RRAGC, EGR2, UTP11, IER5, PNMA1, HOXC6, HMGA1,
EGR1, AZGP1, IGF1R, COPS7A, IFIT2, LGALS3BP, GPR137B, CACNA1A, LRRC15, UBE2S, THBS1, IER2, HMGCS1, PDLIM7, PDGFRL, RRS1, PHLDA1, DDX42, KDM6B, WWTR1, SEMA4C, CPT1A, SNAI2, CPB1, CTSA,
PTGER2, CENPF, LIF, IFI35, HES1, TEX10, TPRKB, RUNX3, WT1, ISLR, IFI44L, UBE2C, COL6A2, HOXC10, DKK1, G3BP1, CRISPLD2, PID1, PIR, CLU, TUBB2B, NOSIP, LYPD1, TXNRD1, SOBP,
DUSP6, EIF5B, KIF5B, FABP4, BAG2, NDC80, SRPX, NMI, GALNT6, JUN, PHIP, PGLS, UCHL1, IGFBP4, NR4A2, PPP2R3C, STK10, ALDH3B2, CKS2, KYNU, NUP62, CCNF, CDCA3, HERC5, PLA2G7,
CXCL14, KCNJ16, OGN, IFI6, RNF167, ANPEP, SPAG5, ASCL1, RBP1, POLR3G, GEM, PRKACB, THBD, RSAD2, MAGEA1, HMOX1, AXL, ACP5, CCL2, CDC20, IER3, PCOLCE2, PLK1, SMAD1, THBS4,
PSRC1, ENAH, TXLNA, SQSTM1, OLFM1, GMPR, DPYSL3, CSRP1, NCAPG, CCN2, UTP14A, ARG1, ASPM, POLG2, MICAL2, NFYC, KIF14, MAST4, ERG, CANT1, EGR3, EDNRB, KRAS, TSPYL5, PTH2R,
KIF2C, COL16A1, GPRC5B, SMAD3, MAFB, CD7, MYH11, IFIT1, NR4A1, SPARCL1, MDK, FOSL1, DDX39A, SOX9, TXNDC9, MX1, SEC62, MYL9, HTRA1, MAMLD1, COL14A1, GEMIN6, INHBA, HTATIP2, CX3CR1,
CCT2, CHST1, FADD, MAGEA3, SCG5, ELN, PTBP2, TM4SF1, ICAM2, SWAP70, MAFG, PDZRN3, ATF3, TRIB2, DLC1, SYNJ2, IFNAR2, MX2, MID1, VWF, BIK, TEX30, BANP
